Organism: Homo sapiens
Source: Harmonizome dataset CMAP Signatures of Differentially Expressed Genes for Small Molecules
Set type: small molecule perturbation
Association: gene-small molecule associations by differential expression of gene following small molecule perturbation
Measurement: gene expression by microarray

Increased expression (98):
TDRD1, PHEX, NTF3, CD82, SLC25A23, ERO1A, TK2, UPF3A, RNF122, GPATCH3, ASAP1-IT1, TBX19, GAMT, GCNT2, LOC729164, MAP2K2, FBXW10B, SHANK2, H2AX, TTLL3, GPR143, NTRK2, C22orf46P, MTAP, SLC6A6,
HR, GSDMB, NFATC4, PXN, NSD3, HFE, CYP2B7P, ING4, INCENP, PTP4A3, TAOK1, SNCA, SOCS1, HHAT, EGFR, TLR2, GNG4, ZBTB7A, RHEB, PDGFB, SPART, IL1A, OASL, BMP1, ICAM1,
ARL4C, PRKDC, PRDM2, EHMT2, DTNA, LAMB1, GASK1B, GSN, PRF1, CCDC88A, TMEFF1, ARRB2, GMPR, ZFPL1, GAL, PLCB3, LMAN1, PITPNM1, EDAR, PLAC1, EFNB3, IFNA14, TESC, DRD1, ATP9A,
CAMK1, EDA, SOS2, ERN2, ADAM22, BBS9, AIPL1, TSPAN1, MBTD1, SMC4, KITLG, SMARCD1, ATP2A3, ICOSLG, ABCC2, KAZN, MAST3, CAMSAP1, TRA2A, RECQL5, TAF1C, EXTL3, REPS1

Decreased expression (98):
ANKRD13C-DT, TSPAN15, SPATA2L, ERCC5, ZBTB39, F3, ZCWPW1, CHST7, ZBTB3, ARL15, MAGEH1, NDRG1, SHARPIN, FAM53B, TRABD, WRN, KRT13, ALOX12P2, CIRSR, HERC6, CPPED1, MFSD11, THBS3, TRAPPC11, HIRA,
ATP8B2, PODXL, CRABP1, FAM193B, SCML2, BPGM, NEIL3, LMNB2, ZNF350, RNF2, C9orf40, SH2B3, RIN2, FKBP10, ZFTA, SLC4A1AP, PCDHB3, GYS1, RPGR, ZNF652, SLC35F5, CDK3, LOC257152, CNP, PTTG3P,
CTSK, TNS2, NFE2L3, BATF, HCFC2, ZNF134, P3H1, SIRT6, TRMT13, TSC1, DHX35, ANKFY1, CLSPN, TRAPPC13, TRIM45, KIF16B, PLIN3, FEM1C, ZNF141, USP6NL, WDR91, PPP4R3B, KLF3, LRRC8E, FGD6,
PIP5K1C, ZBED1, CHRM3, SPATA7, CDKL3, PRPH, IMPACT, LZTR1, TSPYL2, COL9A2, TMOD3, ODF2, PNPO, CASD1, NBEAL2, TNRC6B, TRIM5, RPAP1, ATG2B, SLC38A12, BAP1, TPST2, EPB41L5

Gene list: mephentermine-3425
